CPC006 PC3 24H-BRD-K12762134-11.1
Homo sapiens, Enrichr library LINCS L1000 Chem Pert

Set type: genes differentially expressed after treatment with a drug or compound
Resource: https://clue.io/

Up-regulated or higher (23):
ASMT, IL16, AMDHD2, CTRB2, SNHG20, ZNF451, NEU2, APEH, GATA1, ANK2, IFNA14, ZWILCH, CEP97, KLF9, CRYZ, ADSL, MAP4K5, ARF6, PPP2R5D, ATF1, ADO, HNRNPH3, MBNL1

Down-regulated or lower (10):
- CAPN10 (calpain 10)
- CHD8 (chromodomain helicase DNA binding protein 8)
- CIB2 (calcium and integrin binding family member 2)
- CTNNA1 (catenin alpha 1)
- KCNMA1 (potassium calcium-activated channel subfamily M alpha 1)
- LHCGR (luteinizing hormone/choriogonadotropin receptor)
- LOC100505650
- LZTS1 (leucine zipper tumor suppressor 1)
- SLC5A6 (solute carrier family 5 member 6)
- ZNF329 (zinc finger protein 329)
